Gene set: Circrims1 Sponge Mir-433-3P Ccar1 GSE150143 1
Species: Mus musculus
Database: Enrichr library RNAseq Automatic GEO Signatures Mouse
Study: GSE150143
Set type: genes differentially expressed between conditions of a GEO RNA-seq study

Up-regulated or higher (250):
Calu, Tagln, Kifc3, Aco1, Slc38a2, Gm12461, Cdc42bpa, Rasal2, Phtf2, Gm8250, Txnrd1, Pabpc1, Kif4-ps, Slc7a11, Calm1, Fam107b, Ppme1, Eif3j2, Nt5c2, Filip1l, Cenpf, Fh1, Rps2, Slc25a3, Prkdc,
Nexn, Stag1, Gm13508, Ipo7, Cdc20, Rps3a3, Krt83, Slc38a1, Fign, Atp11c, Gm10156, Zfc3h1, Gm15074, Csde1, Rps6-ps1, Pten, Plk1, Eps8l2, Hectd1, Igfbp5, Ube4b, Atf5, Rpl7a-ps12, Zfp367, Gm8019,
Kif20b, Diaph3, Itga6, Gm10447, Gm12816, Ajuba, Nfib, Kif11, Psat1, Ctcf, Eif3a, Gm13176, Ehd2, Fam120a, Pgm5, Flna, Ccdc63, Smc4, Cat, Rpl7-ps8, Eif2s2, Actg-ps1, Srp9, Eif4b, Dlg1,
Rgmb, Gspt1, Ktn1, Sfpq, Tuba1b, Actb, Eif3e, Gm8534, Adamts12, Rhobtb3, Zfp207, Ddah1, Tubb4b-ps1, Ralgps2, Rack1, Gm14138, Rps4x, Nalcn, Amd-ps3, Actg1, Mbnl2, Nap1l1, Gm42715, Gm43712, Dnajc3,
Gm13237, Ube2s, Sema3c, Hacd2, Nacc2, Krt80, Sephs1, Myof, Uap1, Eef1b2, Col12a1, Tnpo1, Mapkap1, Syncrip, Zfp703, Gm9847, Thbs1, H2az1, Anln, Gm27018, Hnrnpul1, Eef1g, Zmynd11, Klf5, Nog,
Nr2f2, Lpar1, Inhbb, Hdlbp, Gm9227, Gm7424, Gm15653, Nedd4, Bclaf1, Slc6a9, Cavin1, Ebna1bp2, Slc5a3, Arhgap23, Gm4366, Pparg, Dkk1, Gm17383, Taf15, Nmnat2, Gm5869, Mtmr1, Ak5, Lhx1, Prr11,
Smc2, Nans, Nt5dc2, Eef1a1, Eif4g2, Slc25a5, Sgk1, Abcd3, Ndc80, Rbmx, Ankrd1, Kctd10, Ahnak, Gm6548, Anxa1, Eif3l, Dek, Bub3, Gm4874, Gm8730, Gm8399, Ogt, Reln, Ubtf, Kif4,
Flnc, Aurka, Impdh2, Tle4, Psph, Fubp3, Dst, Pnn, Gm12912, Gls, Srsf3-ps, Rps17, Gm5835, Vim, Gm2541, Zbtb38, Gm13408, Bzw1, Rps3, Clic4, Bicd2, Eef2, Col13a1, Knl1, Tln1,
Gm12479, Gm9687, Atp8b1, Gm9294, Cacna2d3, Adk, Gm12124, Slc7a5, Afap1l1, Itgbl1, Gm6136, Tead4, Prkca, Anxa3, Gm14172, Cav1, Gng12, Gm12390, Trir, Dmd, Hnrnpu, Gm14857, Cald1, Rps7, RP23-419K14.11,
Amigo2, Ddx3x, Dnajc9, Mat2a, Efnb2, Kif23, Gm15159, Ccar1, Kpnb1, Top2a, Pals1, Gm11223, Gpr176, Prc1, Sertad2, Atad2, Nf2, Anxa2, Ipo5, Hmgb2, Crim1, Ccn2, Csrp1, Tead1, Bdnf

Down-regulated or lower (250):
1700025G04Rik, Abca2, Abi3, Adam19, Adap1, Adar, Add3, Adgrb2, Adgrb3, Agrn, Aldoc, Angptl2, Arhgap26, Arhgef5, Arrdc3, Atp8b2, B3gat3, BC005537, Bcor, Bhlhe40, Boc, C1rb, C3, Cachd1, Calcoco1,
Camk2n1, Ccl5, Cd24a, Cd276, Cdk18, Cdkn1a, Cfb, Chd6, Chd7, Chek2, Chst15, Churc1, Clstn3, Cmtr1, Col1a1, Col4a1, Col4a2, Col7a1, Cpeb4, Dab2ip, Dcbld2, Ddr1, Ddx60, Dlg3, Dse,
Dsp, Dusp10, Edem2, Efemp2, Efnb1, Eif4a2, Elf3, Elovl7, Epb41l1, Epha4, Etl4, Fbxo41, Fgf2, Fn1, Foxa2, Fut8, Fyn, Fzd4, Gabarapl1, Gabbr1, Gbp5, Gca, Ggt7, Gm38158, Gm7823,
Gprc5c, Grb10, Grina, Gsn, Gtpbp1, H1f0, H2-K1, H2-M3, H2-M5, H2-T23, H2-T25, H2-T7, Hbp1, Helz2, Hexa, Hip1r, Hivep2, Hmga2, Hnmt, Homer1, Hspg2, Htatip2, Ifih1, Ifitm1, Igfbp7,
Igsf3, Il4i1, Inava, Inhba, Irf1, Irf2bpl, Irf9, Itga2, Itga5, Itgb3, Itgb4, Itm2b, Itpr3, Jazf1, Junb, Kdm6a, Kif5c, Klf4, Krt81, Kynu, Laptm5, Lgmn, Limd2, Lmbr1l, Fez1,
Maged1, Man1a, Map3k1, Map4k2, Map4k4, Marchf9, Lpcat4, Mdk, Mdm2, Mn1, Mov10, Mrc2, Mtx2, Mvp, Myzap, N4bp1, Ncf2-rs, Nelfe, Nfe2l3, Nfkbiz, Nrep, Nt5c3, Nuak2, Oaf, P4ha2,
Parp12, Parp8, Parp9, Pbx2, Pcdh1, Pced1a, Pde2a, Pdgfb, Pdlim7, Pdp1, Pgap2, Pgm2, Phf21a, Pick1, Pip4k2c, Plau, Plcg2, Plek2, Plekhg5, Plxnc1, Pmepa1, Polr3g, Pou2f2, Ppm1k, Prkd2,
Prss23, Psmb8, Ptgfrn, Ptgs2, Ptpru, Rap2b, Rasd1, Rhob, Rigi, Rnf114, Rnf149, Rnf19b, Rnf213, Rnf31, Rps6kc1, Rragd, Rsad2, Rtl1, Samd9l, Sat1, Scn3a, Sema3a, Sema3f, Sema4b, Sema7a,
Septin3, Serpinb5, Serpine1, Sez6l2, Shisa5, Slc25a37, Snph, Sod2, Sox4, Spag9, Spock1, Sqor, Srgap3, Stat1, Stx16, Stx17, Syngap1, Sytl1, Szt2, Taf10, Tap1, Tdrd7, Tent5a, Tie1, Tiparp,
Tmem132a, Tnfaip3, Tnip1, Tns4, Lcp1, Trank1, Tsc22d1, Tsga10, Tspan15, Tspan18, Ube2e2, Ube2h, Unc13d, Unc93b1, Usp27x, Ust, Vcan, Wls, Wnt7a, Wnt7b, Xylt2, Ypel3, Zc3h12a, Zfp513, Znfx1
